# Immepip

Organism: Homo sapiens
Source: Enrichr library LINCS L1000 Chem Pert Consensus Sigs
Set type: genes differentially expressed after treatment with a drug or compound
Resource: https://maayanlab.cloud/sigcom-lincs/#/Download

Up-regulated or higher (246):
QDPR, LUM, TNFSF10, CLU, ENPP1, MAP3K7CL, MAP7, CFI, S100A8, ENG, MTCL1, CLNS1A, FAM111A, IFITM3, PDZK1IP1, LY96, ZSCAN18, TPD52L1, RERE, RRS1, ATG101, PLEKHB1, ACTR3, TMEM176B, EPCAM,
SLC2A10, SOCS1, PMM2, ALG8, GCH1, RAD21, PTPRM, KAZN, FPGS, LTF, ALG6, HOXB2, HBB, DAB2, AGTR1, ADA, TCEA2, FAM86B1, SMARCD3, UGT2B28, RRBP1, PAN2, TBX3, EMX2, SORL1,
PKD2, CDH6, GBP1, AHSG, RRAS2, CASP2, JCHAIN, TRIM44, CDH2, PLK2, MAP4K3, AKAP7, DKK3, CSGALNACT1, TMEM176A, GALNT3, ALDH1A1, LGALS2, COG2, SULF1, ALDH7A1, VAMP2, AGT, FN1, SOD2,
MRPS30, OSBPL3, VNN1, WTAP, CKS2, RAB38, GSTA1, TM4SF1, PLCB1, LEF1, TPM4, SULT1C2, KCNJ16, SLC27A2, RIN2, CTNND1, UQCRFS1, CTSB, GLS, ATP10A, DSP, SYNGR3, SLC15A2, LCN2, AZGP1,
KRT7, NUSAP1, SPINT2, DKK1, TBL1XR1, MERTK, PXDC1, GNG10, PCNA, PPFIBP2, NRGN, KCTD14, HP, CPVL, MTERF3, MT1F, GCA, PCP4, CXCR4, PAK1, SLC37A4, BMP4, EFHD2, LDHB, GATA2,
ARHGAP29, SSX1, VTCN1, S100A2, SLC46A3, CST3, WT1, HAT1, FOLR1, TGFB1, TRIP6, CRYAB, DSE, LYZ, TARDBP, BIRC5, TNNT1, MYCL, HLA-DQB1, CLDN10, SOX17, KLHL21, POSTN, RSU1, GPNMB,
AQP3, REEP5, CXCL9, LAPTM4B, NUDT4, EEF1E1, EPHA4, NOTCH2NLA, BGN, CRIM1, CYBB, CHI3L1, LDOC1, ARMCX2, TNFRSF11B, ACSM3, MAP3K5, PGGHG, IFITM2, MT1H, PDZK1, P2RY13, KRT17, MAPK1IP1L, CILP,
THAP12, TLR4, STK32B, GMPR, VEGFC, LPAR6, CDC25B, HPN, SERPINA1, TACSTD2, FOSL2, LOX, MT1E, ID4, MMP7, CEP55, UBE3C, LPCAT4, LTBP3, UBP1, NTS, KRT18, F2RL1, SH3BP4, CALR,
USP20, CAPG, GRWD1, LRP2, SHROOM2, TRIM13, PXDN, KANK1, C4BPB, TFEC, LYPD1, AMOTL2, NOTCH2, FCN1, CFB, CITED2, CPB1, COL1A2, PDP1, APOA1, MT1HL1, CD9, ERBB4, RGS13, MYH10,
LIMA1, QPCT, BANF1, CCN3, MET, DLGAP4, ODC1, ATP8A1, APOC3, P3H2, SMCO4, PERP, TNFSF13, CLIC3, NNMT, C3, EXT1, SGK1, G3BP1, MT2A, CXCL11

Down-regulated or lower (246):
COL15A1, SELENOW, ANGPT2, UBE2A, TENT5A, TPPP3, MX2, SFRP1, PDZD2, TOB1, GMFG, PELI1, TGFBI, TWIST1, TUBB6, IFIT3, TAC1, PCOLCE2, PTCH1, CSRP2, UQCRC2, FOXD1, NARF, TMEM255A, PCSK5,
SESN1, CPM, COL14A1, CAPN6, KLF6, HSPB8, ZNF423, SORBS1, RFC2, ITIH5, CDH19, GPM6B, DAAM1, ST13, EDN3, ATF4, ADGRB3, SPINK1, MMP19, CTSA, CD44, HMGCS1, THOC2, MGLL, THSD7A,
CCL20, AKR1C1, MAB21L2, TUBA1A, SLC26A2, TGFBR3, BFAR, IDH2, CAPZB, SLC6A15, UFC1, AMZ2, NFIB, CNOT4, CTDSPL, CTSK, TSPAN3, LPP, GSN, PTPRZ1, GEM, IFI44L, EPS8, PPOX, LDLR,
DPY19L1, NDUFA6, SCG3, RBPJ, SCNN1B, ANK2, SLC2A1, INAVA, CLIC4, DEFB1, RGCC, DNAJB6, SCGB1A1, MPDZ, AKR1B10, IGFBP4, EFNA5, ANGPTL2, LRRFIP1, DHRS3, ATF5, TSPAN7, THBS4, COG7, SEC62,
TUBB2B, RRAD, CARHSP1, EDNRA, GREB1, LPL, PHF20, SPAG9, MMP10, ALOX15B, ABCG2, RAB9A, ADAR, SCRG1, MX1, MKNK2, PRSS12, LAMB1, IFI6, CRABP2, CNIH4, CLGN, BPHL, PCDH9, SEMA3A,
MPC2, SERF2, TP53I3, UCHL1, MDK, AMMECR1, GADD45A, FBXW7, SYNM, PROM1, TXNIP, EIF1, ROBO1, LITAF, NEFM, SERINC5, GAL, PSMA7, SLC12A2, TSC22D3, S100P, HSD11B2, CHODL, P4HB, CLDN5,
OLFML3, NETO2, UQCRH, FRZB, INA, CPNE1, SPRY4, NUPR1, JAM3, STAT3, PNMA1, NUP85, VCL, DDIT4, SCD, TFPI2, SOBP, IL1B, OSBPL1A, PIGG, PHACTR4, COX7B, HPGD, PDLIM1, EIF2S3,
GLA, HILPDA, NVL, OAS1, SFTPC, ATP1A2, ITPKB, SERPINB4, MATN2, MFAP4, SRD5A1, NPTX2, AREG, MIA, SERPINF1, OAS3, TRIM2, SCAND1, PAPSS1, DAP3, GALNS, MMP11, CYP4B1, RET, GSE1,
NDUFB8, ATP5PD, PLCE1, GAP43, ALDH1A3, DCX, PIR, MGP, DEGS1, EYA2, ISLR, SLC39A8, RAMP1, MAFG, POPDC3, COL21A1, COCH, ADIRF, STN1, CD34, CDKN1B, CHGA, ACTG2, FABP5, KLF7,
PTGES, PRPH, A2M, LPCAT1, GREM1, CA12, IFIT1, PLPPR4, TUBB2A, ERGIC2, PLP1, PABPC3, MSMO1, OGN, PPCS, MYH11, IFI27, MRPS16, LAMA4, AHNAK2, CYB5R3
